# BRD-K91263825_-666_HT29_6.0_h_10.0_um

Organism: Homo sapiens
Source: Harmonizome dataset LINCS L1000 CMAP Signatures of Differentially Expressed Genes for Small Molecules
Set type: small molecule perturbation
Association: gene-small molecule associations by differential expression of gene following small molecule perturbation
Measurement: gene expression by L1000 assay

Increased expression (26):
1060P11.3, ATP2B1, CYP51A1, DHCR7, EBP, FADS1, FASN, FDPS, HMGCR, HMGCS1, HSPA1A, IDI1, INSIG1, KDM5D, LDLR, LPIN1, LSS, MSMO1, NSDHL, POR, PPP3CA, RPS4Y1, SCD, SQLE, SQSTM1,
VIM

Decreased expression (13):
- PALLD (palladin, cytoskeletal associated protein)
- EDNRA (endothelin receptor type A)
- PLS3 (plastin 3)
- XIST (X inactive specific transcript)
- RGS2 (regulator of G protein signaling 2)
- ASCL1 (achaete-scute family bHLH transcription factor 1)
- DDX10 (DEAD-box helicase 10)
- IGHM (immunoglobulin heavy constant mu)
- TMEM176A (transmembrane protein 176A)
- SNX7 (sorting nexin 7)
- TMEM176B (transmembrane protein 176B)
- CPE (carboxypeptidase E)
- COTL1 (coactosin like F-actin binding protein 1)
